Silenced gene: TDRP
Species: Homo sapiens
Database: CM4AI KOLF21J CRISPRi Gene Perturbation Atlas, Harmonizome

Up-regulated genes (234):
ABCD2, ADAP1, AHSG, ALOX15, AMPD1, ANAPC13, ANXA1, APC, ASB9, AXDND1, BAAT, BLCAP, BTK, C1orf116, C1QTNF9B, C2CD4D, C3AR1, C3orf49, CA12, CAMK2B, CASS4, CBX8, CCDC192, CCDC92, CCL25,
CCNH, CCNI2, CD52, CDKN2B, CER1, CHRM4, CILK1, CISH, CIZ1, CKS2, CLCA1, CLDN34, CLEC19A, CPHXL2, CPSF4L, CROCC2, CT55, CYP2J2, DAND5, DBX2, DDX47, DENND6B, DERPC, DES, DIS3,
DLEU7, DPEP1, E2F5, EMILIN3, ENTPD3, EPHA10, ESAM, FADS2, FADS6, FAF2, FAM86B2, FARSA, FCGR2A, FIMP1, FNDC11, FOXE3, FRAT2, FRG2C, GAD1, GALR2, GBF1, GCM1, GDPD4, GJA4, GOLGA6L7,
GOPC, GPR37L1, GPRC5A, GRIN2A, GSTO2, HLA-DMB, HLA-DOB, HMGA1, HSF5, IFI16, IFITM10, IFNL4, IGF2, IL18R1, IL5RA, INTS9, IRF7, IRX1, ITGA2, ITGB3, ITGBL1, IZUMO2, JPT1, KCNH5, KCNJ11,
KCNJ9, KHDC3L, KHDRBS1, KISS1R, KRT19, KRT80, LEF1, LEP, LGALS9, LMF1, LOC124902436, LOX, LRG1, LRIF1, LRIT3, LRRC19, LRRC4, LYNX1, MAG, MAMLD1, MARK1, MATCAP2, MBD3, MBD3L3, MCMBP,
MEIG1, MIA, MKI67, MLANA, MNX1, MSX2, MYH13, MYT1, NBPF8, NFKBID, NGEF, NIPSNAP3B, NOP9, NOX3, NOXO1, NPHP4, NUDT21, NUTM2A, OR2AG1, OTOS, OXNAD1, P2RY13, PCDH7, PCDHA7, PDCD5,
PKD2L1, PLA2G2C, PLEK2, PLN, PNLIPRP1, POU3F2, PPTC7, PRH1-TAS2R14, PRICKLE4, PRRT1B, PTGDS, PTGER3, PTPN20, PTPRQ, PTX3, RAPH1, RASSF10, RAX, RCBTB2, REM2, RGPD4, RIBC1, RMP64, RP1, RPH3A,
RPL39, RPL3L, RSPH10B2, SCGN, SCN2B, SEL1L2, SH2D7, SHISA7, SLC10A5, SLC16A8, SLC26A4, SLC5A9, SLX1A, SMIM22, SNX13, SPATA3, SPO11, SPRY3, STMND1, SYTL4, TBX15, TEX46, TEX48, TFF3, TG,
TLDC2, TMCO2, TMEM31, TMEM86B, TMPRSS15, TNFSF15, TOR1A, TRIM73, TRPV5, TRPV6, TUBB1, TXLNB, TXNDC2, TYSND1, UBE2J1, UCHL1, UNC93A, UPK3A, USH1G, VCF2, VWA5B1, VWA5B2, WDR5B, WFDC13, WNT8B,
XCL2, XTBD1, ZC2HC1B, ZGLP1, ZNF22, ZNF365, ZNF410, ZNF541, ZPBP
